# CPC002 HCC515 24H-vincristine sulfate-10.0

Organism: Homo sapiens
Source: Enrichr library LINCS L1000 Chem Pert
Set type: genes differentially expressed after treatment with a drug or compound
Resource: https://clue.io/

Up-regulated or higher (60):
- AAK1 (AP2 associated kinase 1)
- ACAA2 (acetyl-CoA acyltransferase 2)
- ADAM28 (ADAM metallopeptidase domain 28)
- ADAMTS7 (ADAM metallopeptidase with thrombospondin type 1 motif 7)
- AK2 (adenylate kinase 2)
- ALDH6A1 (aldehyde dehydrogenase 6 family member A1)
- ALDH7A1 (aldehyde dehydrogenase 7 family member A1)
- AMIGO2 (adhesion molecule with Ig like domain 2)
- AMMECR1 (AMMECR nuclear protein 1)
- APOBEC3A (apolipoprotein B mRNA editing enzyme catalytic subunit 3A)
- APOBEC3B (apolipoprotein B mRNA editing enzyme catalytic subunit 3B)
- ARID1A (AT-rich interaction domain 1A)
- ATIC (5-aminoimidazole-4-carboxamide ribonucleotide formyltransferase/IMP cyclohydrolase)
- ATP9A (ATPase phospholipid transporting 9A)
- ATRAID (all-trans retinoic acid induced differentiation factor)
- BCL6 (BCL6 transcription repressor)
- BET1 (Bet1 golgi vesicular membrane trafficking protein)
- CACNA1C (calcium voltage-gated channel subunit alpha1 C)
- CALU (calumenin)
- CCND2 (cyclin D2)
- CLN5 (CLN5 lysosomal BMP synthase)
- COPZ1 (coat protein complex I subunit zeta 1)
- CREM (cAMP responsive element modulator)
- CYP1A2 (cytochrome P450 family 1 subfamily A member 2)
- CYP2E1 (cytochrome P450 family 2 subfamily E member 1)
- CYP39A1 (cytochrome P450 family 39 subfamily A member 1)
- DNAH3 (dynein axonemal heavy chain 3)
- DYNLL1 (dynein light chain LC8-type 1)
- DYRK2 (dual specificity tyrosine phosphorylation regulated kinase 2)
- EHD3 (EH domain containing 3)
- EPHA3 (EPH receptor A3)
- FBXW10B (F-box and WD repeat domain containing 10B)
- FRZB (frizzled related protein)
- GPR65 (G protein-coupled receptor 65)
- GSTM1 (glutathione S-transferase mu 1)
- GUF1 (GTP binding elongation factor GUF1)
- HNRNPH2 (heterogeneous nuclear ribonucleoprotein H2)
- HTR5A (5-hydroxytryptamine receptor 5A)
- IQGAP1 (IQ motif containing GTPase activating protein 1)
- ISL1 (ISL LIM homeobox 1)
- JPT2 (Jupiter microtubule associated homolog 2)
- KIF22 (kinesin family member 22)
- MYCBP (MYC binding protein)
- OXCT1 (3-oxoacid CoA-transferase 1)
- PPP1R7 (protein phosphatase 1 regulatory subunit 7)
- PTPN21 (protein tyrosine phosphatase non-receptor type 21)
- PTPRF (protein tyrosine phosphatase receptor type F)
- PUDP (pseudouridine 5'-phosphatase)
- RASA1 (RAS p21 protein activator 1)
- RFC5 (replication factor C subunit 5)
- RRP1B (ribosomal RNA processing 1B)
- SEC63 (SEC63 protein translocation regulator)
- SGF29 (SAGA complex associated factor 29)
- SNRPD3 (small nuclear ribonucleoprotein D3 polypeptide)
- SQLE (squalene epoxidase)
- TMEM184B (transmembrane protein 184B)
- UBR7 (ubiquitin protein ligase E3 component n-recognin 7)
- ZNF787 (zinc finger protein 787)
- ZNF79 (zinc finger protein 79)
- ZNHIT3 (zinc finger HIT-type containing 3)

Down-regulated or lower (71):
- ACTN1 (actinin alpha 1)
- AKAP9 (A-kinase anchoring protein 9)
- ALOX5AP (arachidonate 5-lipoxygenase activating protein)
- ANXA11 (annexin A11)
- APMAP (adipocyte plasma membrane associated protein)
- ARHGAP33 (Rho GTPase activating protein 33)
- ARID5B (AT-rich interaction domain 5B)
- ATOSB (atos homolog B)
- BCL2L1 (BCL2 like 1)
- BMP3 (bone morphogenetic protein 3)
- BRAP (BRCA1 associated protein)
- BTF3 (basic transcription factor 3)
- C6orf62 (chromosome 6 open reading frame 62)
- CARHSP1 (calcium regulated heat stable protein 1)
- CASKIN2 (CASK interacting protein 2)
- CBLB (Cbl proto-oncogene B)
- CCDC91 (coiled-coil domain containing 91)
- CD58 (CD58 molecule)
- CHRNA5 (cholinergic receptor nicotinic alpha 5 subunit)
- CLEC7A (C-type lectin domain containing 7A)
- CNOT3 (CCR4-NOT transcription complex subunit 3)
- DHRS2 (dehydrogenase/reductase 2)
- DNAJC4 (DnaJ heat shock protein family (Hsp40) member C4)
- DOCK6 (dedicator of cytokinesis 6)
- DUSP3 (dual specificity phosphatase 3)
- EHMT2 (euchromatic histone lysine methyltransferase 2)
- EIF5A (eukaryotic translation initiation factor 5A)
- ENPP1 (ectonucleotide pyrophosphatase/phosphodiesterase 1)
- ERBIN (erbb2 interacting protein)
- FBXO9 (F-box protein 9)
- GFAP (glial fibrillary acidic protein)
- GNG11 (G protein subunit gamma 11)
- GSTZ1 (glutathione S-transferase zeta 1)
- HBB (hemoglobin subunit beta)
- HNRNPL (heterogeneous nuclear ribonucleoprotein L)
- HUNK (hormonally up-regulated Neu-associated kinase)
- ICOS (inducible T cell costimulator)
- IGFBP1 (insulin like growth factor binding protein 1)
- IGFBP2 (insulin like growth factor binding protein 2)
- JTB (jumping translocation breakpoint)
- KIF17 (kinesin family member 17)
- KLK13 (kallikrein related peptidase 13)
- MYCBP2 (MYC binding protein 2)
- MYDGF (myeloid derived growth factor)
- NCAPD2 (non-SMC condensin I complex subunit D2)
- NFKBIE (NFKB inhibitor epsilon)
- NFX1 (nuclear transcription factor, X-box binding 1)
- NOLC1 (nucleolar and coiled-body phosphoprotein 1)
- NPM1 (nucleophosmin 1)
- NR4A3 (nuclear receptor subfamily 4 group A member 3)
- NRF1 (nuclear respiratory factor 1)
- NRIP2 (nuclear receptor interacting protein 2)
- NRIP3 (nuclear receptor interacting protein 3)
- PDIA6 (protein disulfide isomerase family A member 6)
- PIGF (phosphatidylinositol glycan anchor biosynthesis class F)
- PPFIBP2 (PPFIB scaffold protein 2)
- PPIA (peptidylprolyl isomerase A)
- PPP2R5A (protein phosphatase 2 regulatory subunit B'alpha)
- PRB1 (proline rich protein BstNI subfamily 1)
- PSMC6 (proteasome 26S subunit, ATPase 6)
- PTPRC (protein tyrosine phosphatase receptor type C)
- PUM2 (pumilio RNA binding family member 2)
- PYGL (glycogen phosphorylase L)
- RB1 (RB transcriptional corepressor 1)
- RBFOX2 (RNA binding fox-1 homolog 2)
- SHTN1 (shootin 1)
- SMNDC1 (survival motor neuron domain containing 1)
- SNCA (synuclein alpha)
- TCF12 (transcription factor 12)
- TIA1 (TIA1 cytotoxic granule associated RNA binding protein)
- WNT6 (Wnt family member 6)
